# Down Syndrome C0013080 mouse GSE1611 sample 105

Organism: Mus musculus
Source: Enrichr library Disease Perturbations from GEO
Set type: genes differentially expressed in disease samples or models against controls
Resource: http://www.ncbi.nlm.nih.gov/geo/

Up-regulated or higher (294):
Dstn, Id2, Atp9a, Nicol1, Cadm1, Psmg1, Sfxn1, Xpr1, Atp5f1a, Ftl1-ps2, Paxbp1, Cog6, Rpl18, Paip2, Cbx4, Bpnt2, Snrpg, Rpl28, Pnkd, Gnao1, Lrba, Hsd17b11, H2ac6, Arpc2, Gnas,
Ndrg4, Srsf6, Cbx6, Mt1, Pcp4, Itih3, Atp8a1, Rac1, Ap3s1, Pafah1b1, Mobp, Specc1, Nr2f1, Tmsb4x, Igf2, Rab6a, Cdk9, Nav2, Atox1, Rpl41, Scd2, Jarid2, Mef2d, Sox2, Zmiz2,
Phpt1, Rpl19, Atp5po, Tmod3, Mdh2, Ptprz1, Trnt1, Cox6c, Tmsb10, Gm6570, Chmp4b, Rnf26, Rbx1, Itpk1, Sidt2, Itgb1, Lrrc58, Rcan1, Limk1, GM19558, Ahi1, Cbln1, Ppia, Crhr1, Sparc,
Mbd6, Sez6l, Rpl22l1, Arpc4, Igfbp2, Myl12a, Ncam1, Traf3, Cox7c, Furin, Col1a1, Sptan1, Apod, Dync1h1, Marcksl1, Pkm, Tnpo3, Ubc, Gdf10, Ctss, Nisch, Ppp2r5c, Hip1r, Abcd3, Spock2,
Gpi1, Capns1, Psma4, Nrbp2, Cplx2, Son, Serpini1, Mrpl30, Smap1, Prkcg, Sod1, Gad1, Rpl37a, Casp3, Slc6a1, Anapc5, Xlr3b, Gm9292, Cox6a1, Prpf19, Sez6, Igf1r, Gnb2, Cbr1, Rtn4,
Sun2, Serpine2, Ppp1r21, Col4a1, Nucks1, Cpe, Top1, Tuba1a, Mt2, Zic1, Adgrl1, Prkacb, Rps27rt, Mllt3, Rpl3, Psma3, Jtb, Fasn, Rps7, Vcp, Itsn1, Rpl8, Dynlt1a, Ina, Eno2,
Zfpm1, Basp1, Hmgn1, Ifnar1, Dock9, Higd2a, Matr3, Cdkn1c, Rhob, Tpi1, Rplp1, Dip2b, Ckb, Pcbp1, Lgmn, Mark2, Dcn, Ddx17, Mapk8ip1, Pura, U2af2, Xist, Cox7b, Acly, Mal,
Marcks, Rundc3a, Alk, Tubb4a, Msl1, B2m, Hmgb3, Rufy3, Gm2a, Calm2, Ybx1, Atg12, Cyfip2, Sirt2, Pgk1, Epn1, Gsk3a, Hspd1, Dnaaf10, Ctnnd2, Pbx3, Dnm1, Vapa, Mapt, Fyn,
GM19491, Cadps, Mxd4, Tmem250, Ap1ar, Ptgds, Ifitm10, Mycbp2, Ago2, Bri3, Kif5b, Surf4, Atp6v1a, Mapre1, Ackr1, App, Gnb1, Med22, Mroh1, Rev3l, Erdr1x, Rnf208, Rps28, Rps23, Pcm1,
Rab5c, Ncor2, Eid1, Slc4a4, Vps26c, Rps18-ps6, H2-Q7, Laptm4a, Gnai2, Nefh, Dynll2, Sh3gl3, Myt1, Col4a2, Lrrc8a, Gart, Rps26, Sox11, Slc32a1, Arxes2, Gm2897, Tubb2a, Thy1, Csnk1e, Bcat1,
Slc25a36, Uqcrc2, Cic, Jund, Dyrk1a, Arhgdia, Srsf2, Ndfip1, Fdft1, Sst, Ypel3, Ifngr2, Rere, Sf3a2, Ppp1r14b, 5031439G07Rik, Grcc10, Pcbp2, Kmt2e, Glrx3, Uqcrh, Hsp90aa1, Apcdd1, Kif1c, Ttc3,
Gtpbp2, Rack1, Glul, Dcx, Ptpn9, Chchd10, Isoc1, Psmc6, Plat, Atp5mj, Peli1, Serinc3, Tmem119, H2az2, Ywhaz, Tef, Midn, Map7d1, Tmem50b

Down-regulated or lower (306):
Itfg1, Hoxb5, Zbtb46, Pabpn1, Gm10709, Get3, Babam1, Arl6ip1, Psma6, Hbb-b2, Rflnb, Ywhah, Mff, Ccng2, Plp1, Fbl, Gpm6b, Cox5b, Pten, Tspan9, Stx12, Gstp1, Psmd6, Ca2, Cct7,
Fam107b, Ntsr2, Uqcrc1, Kcnk1, Chpf, Scn1b, Myl12b, Dnajb2, Inpp5a, Tpt1, Vbp1, Coro1c, Snap25, Amd2, Ndufv1, Hsph1, Nrep, Atp2a2, Lta4h, Ppp2r1a, Rps19, Tagln3, Calb1, Xbp1, Rpl7,
Ly6h, Pcnp, Kcnd2, Psmb3, Tubb3, Pik3r2, Gatm, Csf1r-ps, Gap43, Tra2b, Hoxa5, Hba-a2, Znhit1, Tradd, Sar1a, Dipk2a, Tuba3b, Qdpr, Pkia, Rps15a, Meg3, Flot1, Gpd1, Olfm1, Unc50,
Uchl1, Yipf4, Sdhb, Elovl5, Bpgm, H3f3a, Uba2, Uba1, Maged1, Fbxw11, Dctn3, Psmd7, Vopp1, Wdr6, Rnf112, Dipk1b, Calb2, Arl1, Spop, Ube2n, Ndufs5, Vps28, Rpl34, Rmnd5a, Supt5, Ndufa7,
Tubb5, Akirin2, Prmt1, Rnf145, Ubp1, Ppp3r1, Rars1, Grin2c, Arf1, Dnaja1, Fkbp8, Cd24a, Ptprr, Nnat, Psmc2, Oaz1-ps, Prkar1a, Btg1, Wdr13, Hopx, Gm11353, Ssrp1, Srpra, Arl2bp, Hpcal1,
Atp5f1e, Aamp, B4galt2, Snap47, Apbb1, Hspa5, Oaz2, Agrn, Cox17, Ca8, Gabra6, Ctsd, Pea15a, Hnrnpll, Mfge8, Rrp1, Hspa8, Grb2, Ndrg3, H1f0, Prdx5, Rsl24d1, Zfp706, Ndufs3, Ndufb8,
Eef2, Pafah1b2, Gm3724, Ergic3, Pdhb, Retreg2, Nsg2, Ciao1, Tnks2, Dpysl3, Sumo3, Cox7a2, Ndrg1, Rab5if, Hba-ps3, Ppp1cc, Snu13, Hnrnpm, Mia3, Sqle, Fth1, Rraga, Rab7, Mid1ip1, Nucleolin,
Tmem223, Ptma, Anp32a, Nae1, Gja1, Prkar1b, Npm1, Psmd3, Snhg11, Tia1, Alas2, Ddit4, Plk2, Eef1a1, Ghitm, Slc25a4, Cdc50a, Fnta, Maged2, Med24, Anapc11, Hba-a1, Tuba4a, Snx3, Pcid2,
Pde6d, Gm15772, Stmn2, Cacna1g, Dynll1, Slc6a9, Map1lc3b, Jmjd6, Brox, Tff1, Lin7c, Ndufb3, Isca1, Pclo, Kitl, Nsmce4a, Cck, Kif1a, Tmem234, Tuba1c, Hsp90b1, Rpl37, Ndufa2, Syt1, Nsf,
Rps3, Pnrc2, Mrfap1, D430019H16Rik, Gnai3, Atl2, Stmn1, Syt11, Mdm2, Kif5c, Uqcrq, Nbr1, Ppp3ca, Csde1, Hsbp1, Lypla2, Lats2, Astn1, Tsc22d1, Dek, Cplx1, Sparcl1, Saraf, Micos10, Gm11847,
Fkbp1a, Dmtn, Cct4, En2, Reep5, Cct8, Mbd3, Mtch2, Aldoc, Pkib, Dscaml1, Actg1, Snrpb, Hk1, Sem1, Sft2d1, Rbbp7, Strn3, Psap, Btbd3, Pfdn2, Phb2, Pgam1, Dbi, Tuba1b,
Ilf2, Pomp, 2310061I04Rik, Arf5, Sprr1b, Gnai1, Rpl6, Timm13, Rpl21, LOC674800, Tspan7, Fez1, Rabac1, Cd63, S100b, Pdha1, Sdhd, Napa, Sncb, Glrb, Ckap5, Rabggtb, Abhd16a, Atp1b3, Ahcyl1,
Pkp4, Rxrb, Gabrg2, Ubqln1, Hbb-b1

Study: GSE1611
